# CRCGN015_HEPG2_48H:N11

Organism: Homo sapiens
Source: Harmonizome dataset Carcinogenome Chemical Perturbation Carcinogenicity Signatures
Set type: small molecule perturbation
Association: gene-small molecule perturbation associations by differential expression of gene following small molecule perturbation
Measurement: gene expression by L1000 assay

tetranitromethane 33.77 um perturbation at 48 h in HEPG2 (Carcinogenome)

Increased expression (6):
DNAJB2, CHMP6, MOK, COPS7A, ST6GALNAC2, SYNE2

Decreased expression (3):
AKR7A2, AKR7A3, CDC42EP2
